Organism: Homo sapiens
Source: Harmonizome dataset Tahoe Therapeutics Tahoe 100M Perturbation Atlas
Set type: drug perturbation
Association: gene-drug perturbation associations by differential expression of gene following drug perturbation
Measurement: gene expression by RNA-seq

Increased expression (100):
- AKAP12 (A-kinase anchoring protein 12)
- MUC17 (mucin 17, cell surface associated)
- VIM (vimentin)
- PPP1R15A (protein phosphatase 1 regulatory subunit 15A)
- PLEC (plectin)
- MYH9 (myosin heavy chain 9)
- PABPC1 (poly(A) binding protein cytoplasmic 1)
- KRT18 (keratin 18)
- ITPRID2 (ITPR interacting domain containing 2)
- SPTBN1 (spectrin beta, non-erythrocytic 1)
- HNRNPA1 (heterogeneous nuclear ribonucleoprotein A1)
- PTMA (prothymosin alpha)
- SMAD3 (SMAD family member 3)
- VCL (vinculin)
- HNRNPU (heterogeneous nuclear ribonucleoprotein U)
- ARL6IP1 (ARL6 interacting reticulophagy regulator 1)
- FLNB (filamin B)
- PSD3 (pleckstrin and Sec7 domain containing 3)
- HNRNPA2B1 (heterogeneous nuclear ribonucleoprotein A2/B1)
- EZR (ezrin)
- ABTB2 (ankyrin repeat and BTB domain containing 2)
- DSPP (dentin sialophosphoprotein)
- TUFT1 (tuftelin 1)
- SQSTM1 (sequestosome 1)
- CANX (calnexin)
- KDM3A (lysine demethylase 3A)
- ANXA11 (annexin A11)
- ARGLU1 (arginine and glutamate rich 1)
- SERINC1 (serine incorporator 1)
- NPM1 (nucleophosmin 1)
- TRA2A (transformer 2 alpha homolog)
- RPL7 (ribosomal protein L7)
- HNRNPH1 (heterogeneous nuclear ribonucleoprotein H1)
- RSL1D1 (ribosomal L1 domain containing 1)
- HSPA8 (heat shock protein family A (Hsp70) member 8)
- DSCAM (DS cell adhesion molecule)
- NCOR2 (nuclear receptor corepressor 2)
- ACTN4 (actinin alpha 4)
- RAD21 (RAD21 cohesin complex component)
- EEF2 (eukaryotic translation elongation factor 2)
- BHLHE40 (basic helix-loop-helix family member e40)
- RPS4X (ribosomal protein S4 X-linked)
- CAB39 (calcium binding protein 39)
- YWHAZ (tyrosine 3-monooxygenase/tryptophan 5-monooxygenase activation protein zeta)
- ERRFI1 (ERBB receptor feedback inhibitor 1)
- PGK1 (phosphoglycerate kinase 1)
- LMTK2 (lemur tail kinase 2)
- TMSB4X (thymosin beta 4 X-linked)
- PNN (pinin, desmosome associated protein)
- APP (amyloid beta precursor protein)
- RPL13A (ribosomal protein L13a)
- SPTAN1 (spectrin alpha, non-erythrocytic 1)
- CORO1C (coronin 1C)
- CTNNB1 (catenin beta 1)
- RSRC2 (arginine and serine rich coiled-coil 2)
- RPL4 (ribosomal protein L4)
- HSP90AB1 (heat shock protein 90 alpha family class B member 1)
- LYZ (lysozyme)
- ARHGAP42 (Rho GTPase activating protein 42)
- PALM2AKAP2 (PALM2 and AKAP2 fusion)
- YWHAG (tyrosine 3-monooxygenase/tryptophan 5-monooxygenase activation protein gamma)
- MYOF (myoferlin)
- RPS3 (ribosomal protein S3)
- B4GALT5 (beta-1,4-galactosyltransferase 5)
- TNFRSF10B (TNF receptor superfamily member 10b)
- ARHGEF2 (Rho/Rac guanine nucleotide exchange factor 2)
- CDH17 (cadherin 17)
- TOP1 (DNA topoisomerase I)
- TNIP1 (TNFAIP3 interacting protein 1)
- UBR5 (ubiquitin protein ligase E3 component n-recognin 5)
- SLTM (SAFB like transcription modulator)
- FLNA (filamin A)
- PTK2 (protein tyrosine kinase 2)
- SMG7 (SMG7 nonsense mediated mRNA decay factor)
- KRT8 (keratin 8)
- FNDC3B (fibronectin type III domain containing 3B)
- PTPRF (protein tyrosine phosphatase receptor type F)
- DDX3X (DEAD-box helicase 3 X-linked)
- MYL6 (myosin light chain 6)
- NUMA1 (nuclear mitotic apparatus protein 1)
- DST (dystonin)
- TNFRSF21 (TNF receptor superfamily member 21)
- EPCAM (epithelial cell adhesion molecule)
- OSBP2 (oxysterol binding protein 2)
- MYO6 (myosin VI)
- EIF4B (eukaryotic translation initiation factor 4B)
- SERPINE2 (serpin family E member 2)
- NOS1AP (nitric oxide synthase 1 adaptor protein)
- MAFF (MAF bZIP transcription factor F)
- CUL3 (cullin 3)
- OGA (O-GlcNAcase)
- GCNT3 (glucosaminyl (N-acetyl) transferase 3, mucin type)
- YWHAE (tyrosine 3-monooxygenase/tryptophan 5-monooxygenase activation protein epsilon)
- FAT1 (FAT atypical cadherin 1)
- CTNND1 (catenin delta 1)
- MATR3 (matrin 3)
- EMP1 (epithelial membrane protein 1)
- AHNAK2 (AHNAK nucleoprotein 2)
- CRIM1 (cysteine rich transmembrane BMP regulator 1)
- RPS7 (ribosomal protein S7)

Decreased expression (100):
- GAPDH (glyceraldehyde-3-phosphate dehydrogenase)
- NDRG1 (N-myc downstream regulated 1)
- POTEF (POTE ankyrin domain family member F)
- DHRS9 (dehydrogenase/reductase 9)
- ARPC1B (actin related protein 2/3 complex subunit 1B)
- SACK1A (scaffolding CK1 anchoring protein A)
- TMSB10 (thymosin beta 10)
- ITGA2 (integrin subunit alpha 2)
- S100A10 (S100 calcium binding protein A10)
- MBOAT2 (membrane bound glycerophospholipid O-acyltransferase 2)
- MXD1 (MAX dimerization protein 1)
- EGR1 (early growth response 1)
- HMGA1 (high mobility group AT-hook 1)
- SMURF1 (SMAD specific E3 ubiquitin protein ligase 1)
- TXNIP (thioredoxin interacting protein)
- UBA6 (ubiquitin like modifier activating enzyme 6)
- CD55 (CD55 molecule (Cromer blood group))
- ERC2 (ELKS/RAB6-interacting/CAST family member 2)
- F3 (coagulation factor III, tissue factor)
- KLK10 (kallikrein related peptidase 10)
- IGFBP3 (insulin like growth factor binding protein 3)
- RABGEF1 (RAB guanine nucleotide exchange factor 1)
- SKAP2 (src kinase associated phosphoprotein 2)
- RALGPS2 (Ral GEF with PH domain and SH3 binding motif 2)
- CLMP (CXADR like cell adhesion molecule)
- TRRAP (transformation/transcription domain associated protein)
- ZFP36L1 (ZFP36 like 1 zinc finger CCCH-type)
- GREB1L (GREB1 like retinoic acid receptor coactivator)
- ANXA2 (annexin A2)
- DIAPH2 (diaphanous related formin 2)
- TXNRD1 (thioredoxin reductase 1)
- PPDPF (pancreatic progenitor cell differentiation and proliferation factor)
- S100A11 (S100 calcium binding protein A11)
- RICTOR (RPTOR independent companion of MTOR complex 2)
- UBE2H (ubiquitin conjugating enzyme E2 H)
- DOCK5 (dedicator of cytokinesis 5)
- FAM3C (FAM3 metabolism regulating signaling molecule C)
- LAMA4 (laminin subunit alpha 4)
- ERO1A (endoplasmic reticulum oxidoreductase 1 alpha)
- RPL35A (ribosomal protein L35a)
- LOC112694756 (uncharaterized LOC112694756)
- PHLDA1 (pleckstrin homology like domain family A member 1)
- CEACAM6 (CEA cell adhesion molecule 6)
- BLZF1 (basic leucine zipper nuclear factor 1)
- TNFRSF6B (TNF receptor superfamily member 6b)
- NPSR1 (neuropeptide S receptor 1)
- TMBIM1 (transmembrane BAX inhibitor motif containing 1)
- LY6E (lymphocyte antigen 6 family member E)
- DSG2 (desmoglein 2)
- ARPC2 (actin related protein 2/3 complex subunit 2)
- BAIAP2L1 (BAR/IMD domain containing adaptor protein 2 like 1)
- ARF4 (ARF GTPase 4)
- MAP1LC3B (microtubule associated protein 1 light chain 3 beta)
- FTL (ferritin light chain)
- GOLGA4 (golgin A4)
- ZSWIM6 (zinc finger SWIM-type containing 6)
- PARD3 (par-3 family cell polarity regulator)
- EGFR (epidermal growth factor receptor)
- FUT8 (fucosyltransferase 8)
- ARPC1A (actin related protein 2/3 complex subunit 1A)
- CALM2 (calmodulin 2)
- SLC35F3 (solute carrier family 35 member F3)
- AKAP9 (A-kinase anchoring protein 9)
- ZCCHC7 (zinc finger CCHC-type containing 7)
- HMGA2 (high mobility group AT-hook 2)
- SEC31A (SEC31 homolog A, COPII component)
- LAMB3 (laminin subunit beta 3)
- ITGB1 (integrin subunit beta 1)
- HERC4 (HECT and RLD domain containing E3 ubiquitin protein ligase 4)
- ANKIB1 (ankyrin repeat and IBR domain containing 1)
- EXT1 (exostosin glycosyltransferase 1)
- LRRFIP1 (LRR binding FLII interacting protein 1)
- CCDC88A (coiled-coil and HOOK domain protein 88A)
- PDXDC1 (pyridoxal dependent decarboxylase domain containing 1)
- SEC24A (SEC24 homolog A, COPII component)
- MAML2 (mastermind like transcriptional coactivator 2)
- GBE1 (1,4-alpha-glucan branching enzyme 1)
- PFN1 (profilin 1)
- CALU (calumenin)
- ATP2B4 (ATPase plasma membrane Ca2+ transporting 4)
- CSTB (cystatin B)
- RIOK3 (RIO kinase 3)
- RAB7A (RAB7A, member RAS oncogene family)
- S100A6 (S100 calcium binding protein A6)
- VDAC1 (voltage dependent anion channel 1)
- P4HA1 (prolyl 4-hydroxylase subunit alpha 1)
- RPL34 (ribosomal protein L34)
- ESYT2 (extended synaptotagmin 2)
- RPS21 (ribosomal protein S21)
- RPL8 (ribosomal protein L8)
- FBXO11 (F-box protein 11)
- FTH1 (ferritin heavy chain 1)
- CD59 (CD59 molecule (CD59 blood group))
- GCC2 (GRIP and coiled-coil domain containing 2)
- PRSS3 (serine protease 3)
- MARK3 (microtubule affinity regulating kinase 3)
- RALA (RAS like proto-oncogene A)
- RUNX1 (RUNX family transcription factor 1)
- AP3B1 (adaptor related protein complex 3 subunit beta 1)
- PDE4D (phosphodiesterase 4D)

Gene set: Crizotinib (hydrochloride)_AsPC-1
Crizotinib (hydrochloride) perturbation in AsPC-1 cell line (Tahoe Therapeutics)
